Organism: Homo sapiens
Source: Harmonizome dataset PerturbAtlas Signatures of Differentially Expressed Genes for Gene Perturbations
Set type: gene perturbation
Association: gene-gene perturbation associations by differential expression of gene A following perturbation of gene B
Measurement: gene expression by RNA-seq

Increased expression (100):
SNAI2 PLAU TMCC1 FAM110C JUN HBEGF SEMA7A ETS2 EPHB2 CDK5R1 SERPINE1 FRMD6 ADAMTS6 PDGFB ARID5A ANGPTL4 ODAPH HMGA2 PLXNA4 VASN BHLHE40 CCN2 INAVA ITGB6 TGFBI
LBH STC1 IL11 TUFT1 HCAR2 WNT7A NEDD9 GPR157 ARID3B ADAM19 SACK1A ITGA5 CD274 FERMT1 NFATC2 TBX3 PGM2L1 MOB3B RHOB SMAD7 EPHA4 FAXDC2 FOSB VEGFA FERMT2
CCNA2 FOS SUSD6 ARHGAP31 PHLDB1 FGD6 PDCD1LG2 CHST11 CYTH1 RDH16 LIPG LAMB3 SPSB1 LPAR5 ALOX5AP PIK3CD ARHGEF18 TGM2 PMEPA1 KLHL25 P2RY6 PPARD COL4A1 SOX4 PRSS22
C3orf52 FZR1 MMP2 DNAJB2 COL1A1 CSF2 SPOCD1 LTBP2 PALLD KCTD11 SH2D2A HS3ST2 ULK1 SMOX FOXC2 PRICKLE2 LRRC8C SMURF1 CYP26B1 ADAMTS15 STK38L KCNJ15 HAPLN3 ETS1 UTS2

Decreased expression (100):
- SMAD6 (SMAD family member 6)
- ID1 (inhibitor of DNA binding 1)
- ID3 (inhibitor of DNA binding 3)
- ID2 (inhibitor of DNA binding 2)
- SP8 (Sp8 transcription factor)
- SPRY1 (sprouty RTK signaling antagonist 1)
- HOXC13 (homeobox C13)
- PRR15L (proline rich 15 like)
- LRATD1 (LRAT domain containing 1)
- OSER1 (oxidative stress responsive serine rich 1)
- TRIM31 (tripartite motif containing 31)
- IRX3 (iroquois homeobox 3)
- PLD6 (phospholipase D family member 6)
- EREG (epiregulin)
- DDIT4 (DNA damage inducible transcript 4)
- SEH1L (SEH1 like nucleoporin)
- CFDP1 (chromatin remodeling protein CFDP1)
- AREG (amphiregulin)
- TPRN (taperin)
- IRX2 (iroquois homeobox 2)
- TP53 (tumor protein p53)
- EPN3 (epsin 3)
- LDLRAD3 (low density lipoprotein receptor class A domain containing 3)
- NRARP (NOTCH regulated ankyrin repeat protein)
- ELF3 (E74 like ETS transcription factor 3)
- RGS16 (regulator of G protein signaling 16)
- ZNF488 (zinc finger protein 488)
- SLC20A2 (solute carrier family 20 member 2)
- OVOL1 (ovo like transcriptional repressor 1)
- SLC45A3 (solute carrier family 45 member 3)
- LMNB1 (lamin B1)
- CAVIN2 (caveolae associated protein 2)
- TSKU (tsukushi, small leucine rich proteoglycan)
- MYC (MYC proto-oncogene, bHLH transcription factor)
- IMPDH1 (inosine monophosphate dehydrogenase 1)
- KITLG (KIT ligand)
- IRX5 (iroquois homeobox 5)
- HOXC11 (homeobox C11)
- EPGN (epithelial mitogen)
- TFAP4 (transcription factor AP-4)
- DOK7 (docking protein 7)
- ARHGDIA (Rho GDP dissociation inhibitor alpha)
- GASK1B (golgi associated kinase 1B)
- ITGA6 (integrin subunit alpha 6)
- SMAD9 (SMAD family member 9)
- SYBU (syntabulin)
- NCOA7 (nuclear receptor coactivator 7)
- CNOT7 (CCR4-NOT transcription complex subunit 7)
- POC1B (POC1 centriolar protein B)
- CNKSR3 (CNKSR family member 3)
- TWIST1 (twist family bHLH transcription factor 1)
- GTF2H1 (general transcription factor IIH subunit 1)
- FXYD3 (FXYD domain containing ion transport regulator 3)
- HPGD (15-hydroxyprostaglandin dehydrogenase)
- GNPDA1 (glucosamine-6-phosphate deaminase 1)
- AVPI1 (arginine vasopressin induced 1)
- CYP1B1 (cytochrome P450 family 1 subfamily B member 1)
- ZNF394 (zinc finger protein 394)
- PTPN1 (protein tyrosine phosphatase non-receptor type 1)
- MED4 (mediator complex subunit 4)
- TGFB3 (transforming growth factor beta 3)
- DGAT1 (diacylglycerol O-acyltransferase 1)
- TNNI2 (troponin I2, fast skeletal type)
- SRGAP3 (SLIT-ROBO Rho GTPase activating protein 3)
- DIO2 (iodothyronine deiodinase 2)
- ZNF750 (zinc finger protein 750)
- MBLAC2 (metallo-beta-lactamase domain containing 2)
- GDF15 (growth differentiation factor 15)
- PIM3 (Pim-3 proto-oncogene, serine/threonine kinase)
- THEM6 (thioesterase superfamily member 6)
- FZD7 (frizzled class receptor 7)
- NR2F2 (nuclear receptor subfamily 2 group F member 2)
- THUMPD1 (THUMP domain 1 NAT10 acetyltransferase adaptor)
- CITED2 (Cbp/p300 interacting transactivator with ED-rich tail 2)
- DKK1 (dickkopf Wnt signaling pathway inhibitor 1)
- REPIN1 (replication initiator 1)
- CBX6 (chromobox 6)
- ANKRD22 (ankyrin repeat domain 22)
- CANX (calnexin)
- FST (follistatin)
- LOC93622
- HMGB2 (high mobility group box 2)
- GRHL3 (grainyhead like transcription factor 3)
- KRT23 (keratin 23)
- ARL14 (ARF like GTPase 14)
- CDK20 (cyclin dependent kinase 20)
- GCLC (glutamate-cysteine ligase catalytic subunit)
- RARG (retinoic acid receptor gamma)
- SCNN1G (sodium channel epithelial 1 subunit gamma)
- KRT13 (keratin 13)
- E2F2 (E2F transcription factor 2)
- SPINK5 (serine peptidase inhibitor Kazal type 5)
- ZNF395 (zinc finger protein 395)
- NHS (NHS actin remodeling regulator)
- AARD (alanine and arginine rich domain containing protein)
- IL12A (interleukin 12A)
- PAX9 (paired box 9)
- PPFIBP2 (PPFIB scaffold protein 2)
- CDC42EP4 (CDC42 effector protein 4)
- SHB (SH2 domain containing adaptor protein B)

Gene set: Perturb_12163_KD_OVOL1_SRP352292
KD perturbation targeting OVOL1 in MCF10A-M2(pre-malignant human breast cell line) cell line (Study accession: SRP352292) (PerturbAtlas)
